Livers Piz Deleted Chop GSE118290 1
Mus musculus, Enrichr library RNAseq Automatic GEO Signatures Mouse

Study: GSE118290
Set type: genes differentially expressed between conditions of a GEO RNA-seq study

Up-regulated or higher (249):
0610030E20Rik, 9430038I01Rik, Aamdc, AC182748.3, Acat1, Ackr5, Acsl1, Adck2, Adh6-ps1, Aim2, Ak2, Akap13, Alas1, Amdhd1, Amer1, Amn1, Ankra2, Anks4b, Ap1s3, Apex2, Apoa5, Arhgap29, Arid5b, Arvcf, Atg16l2,
Atp2b4, Atxn2, Bak1, Banp, BC106179, Bcorl1, Brd3, Brip1, C1s1, C9, Ca3, Camkk2, Capn6, Ccnl1, Ccnt1, Cd200r3, Cdc73, Cdh10, Ceacam3, Cep89, Ces3b, Chd6, Chic1, Chpt1, Cish,
Clasp1, Clec2h, Cmah, Comt, Cop1, Cpn2, Crtc3, Csnk2a2, Cspg5, Scp2, Cyp1a2, Cyp2c23, Cyp2c38, Cyp2c50, Cyp2d22, Cyp2j5, Cyp4v3, Daam1, Dbf4, Dbr1, Ddah1, Ddx23, Dhdh, Dlec1, Dlx6,
Dnase1l3, Dnase2a, Dpys, Dtx3l, Edc3, Ehd3, Eif2ak2, Elovl3, Emsy, Errfi1, Exph5, Fam169b, Fcgr2b, Fndc4, Foxq1, Rufy3, G2e3, Gal3st3, Gas1, Gfod2, Ghr, Gm17131, Gm20589, Gm42669, Gm42715,
Gprin3, Grk4, H2-DMb2, Hcn3, Hddc3, Hectd2, Hook3, Hsd3b3, Hykk, Idi1, Ifit1, Iigp1, Iigp1c, Il1rap, Ilf2, Irf2, Itih1, Kat6b, Klhdc7a, Klkb1, Kremen1, Lifr, Lipc, Lmbr1, Lrba,
Lrp1, Lrp4, Lrrc61, Mcm10, Me3, Mims1, Mlxipl, Mme, Mob4, Mtarc1, Mug1, Mup-ps13, Mup-ps17, Mup-ps18, Mup-ps21, Mup10, Mup11, Mup14, Mup19, Mup2, Mup3, Mup15, Mup7, Mup9, Mylk, Nbea,
Nectin3, Nfia, Nfib, Nfix, Nlrp6, Npepps, Nrp1, Nudt7, Nxpe2, Onecut1, Onecut2, Otc, Pabpn1, Paxbp1, Pcca, Pck1, Peak1, Phf21a, Pias3, Pigr, Plac9, Ppp2r3a, Ppp4r1l-ps, Prdm2, Prkd3,
Prodh2, Ptprf, Pum1, Pxmp4, Rab34, Rcor3, Retsat, Rhox8, Rnf152, Rprd1b, Runx2, Safb2, Scd1, Sema6a, Slc17a2, Slc1a2, Mup1, Slc60a2a, Slc8b1, Slco1a1, Snrnp48, Sox5, Srd5a1, Sulf2, Susd4,
Swt1, Sycp3, Taf6, Tbc1d24, Tcf7l2, Tcim, Tedc2, Tgfb3, Thap4, Timmdc1, Tmcc1, Tmem127, Tmem131l, Tmem245, Tmem254, Tmem50a, Tmie, Tpm4, Tprkb, Tshz1, Ttc39c, Tut7, Ugt2b36, Uroc1, Ushbp1,
Utp11, Vegfa, Vgll4, Vmn1r-ps128, Vmn2r55, Vnn1, Wipf2, Xpo4, Xrcc4, Ybey, Ythdc1, Zbed6, Zbtb7a, Zc3h11a, Zcchc2, Zfhx3, Zfp30, Zfp369, Zfp871, Zfp950, Zfp972, Zmynd8, Zzef1

Down-regulated or lower (250):
Aars1, Abcc4, Acsl4, Adora1, Adrm1, Agpat5, Akap5, Anxa7, Ap3m1, Apcs, Apobec3, Ar, Arfgap3, Arhgef2, Arih2, Armcx3, Arpp19, Atf5, Atp2a2, Atp6v1a, Avpi1, B3galt1, B3gat2, Bet1, Blvrb,
Brix1, Btbd9, Calr, Cbr1, Ccdc47, Ccnd1, Cd151, Cd209c, Cdipt, Cdkn2aip, Chd1l, Chmp2b, Ciapin1, Clcn3, Clcn5, Cln8, Cltc, Cmas, Col1a1, Cox16, Cplane2, Ctla2a, Ctsl, Cyp2a22, Cyp2b9,
Cyp4a31, Cyp7a1, Dbnl, Ddit3, Ddx24, Ddx56, Derl1, Det1, Dnajb12, Dnajb9, Dynll1, Ehbp1l1, Ehd4, Eif3c, Eif3k, Eif4e, Eln, Eme1, Eml5, Entpd5, Ermp1, F11r, Fabp4, Fam241b, Fau,
Fkbp1a, Frzb, Fundc2, Gab2, Get4, Ggct, Ghitm, Gins2, Gm17205, Gpat3, Gpc1, Grina, Gstm2, Gstm3, Gstm4, Gstt3, H2az1, Hint1, Hk2, Hspa5, Htatip2, Igfbp1, Ik, Impact, Ipo7,
Itga6, Krt18, Krt8, Lcn2, Lect2, Lgals1, Lhfpl4, Limk2, Lrrc17, Lrrc32, Lrrc59, Lrrfip2, Manf, Maoa, Mapkapk2, Mark2, Mars1, Mesd, Mif, Mlec, Mllt11, Mmd2, Morf4l2, Mrpl15, Mrpl17,
Ms4a6c, Mt1, Mt2, Mul1, Mybbp1a, Nars1, Ndufaf7, Nemf, Nhp2, Niban1, Nipal1, Nme1, Nnt, Nol3, Nol8, Nsf, Nsfl1c, Nudt18, P2ry14, Parp16, Pbdc1, Pdlim1, Pdlim7, Picalm, Pla2g12a,
Plaa, Pop5, Preb, Prr13, Prrc1, Prss8, Psma7, Psmb1, Psmb4, Psmb5, Psmb6, Psmc5, Psmc6, Psmd14, Rab11a, Rab3gap1, Rack1, Ran, Rap1gap2, Rars1, Rbfox2, Rbm17, Rbp1, Rdh9, Rgs2,
Rhbg, Rnf123, Rnf126, Rnf149, Rpl12, Rpl13a, Rpl24, Rpl35rt, Rpl38, Rplp2, Rps17, Rps21, Rps7, Rrp1, Samd4, Sars1, Cd36, Selenos, Serpina7, Aig1, Shisa5, Slc16a5, Slc25a15, Slc25a39, Slc35b1,
Slc38a6, Slc3a2, Slc48a1, Slc7a4, Slirp, Smap1, Snx20, Spats2l, Spink1, Sqstm1, Srp54b, Srprb, Srsf3, Srxn1, Ssr3, Suco, Surf2, Surf4, Tbx3, Tenm4, Thop1, Tigar, Tmem167, Tmem184a, Tmem37,
Tnip1, Tomm20, Tpm1, Trak2, Trmt6, Tsr2, Ttll12, Tuba8, Tufm, Uap1l1, Uba5, Ube2j2, Ube2n, Ube2v2, Ubfd1, Ubr3, Ubxn4, Ucp2, Ung, Urm1, Vdac2, Wdr18, Wdr77, Wdr89, Wwp2
